# CPC019 A375 6H-BRD-K81249836-10.0

Organism: Homo sapiens
Source: Enrichr library LINCS L1000 Chem Pert
Set type: genes differentially expressed after treatment with a drug or compound
Resource: https://clue.io/

Up-regulated or higher (25):
AFF1, AKT1, C5, C6orf15, CDHR1, CHAC1, CHD4, ERG, HSPH1, IGHM, IPO9, ITCH, KCND3, KCNJ12, NPAS2, NPRL3, OGT, PGAM1, RECK, RINT1, RPS6KB1, SLC27A3, SOS2, WASHC3, YME1L1

Down-regulated or lower (12):
ADA, ALPG, BCR, CLTB, CPOX, FN1, GBE1, HESX1, IFT81, MAGOHB, PPIG, ZNF132
